# GSE181966_0_v_3_has2_mouse

Organism: Mus musculus (genes given as human orthologs)
Source: Harmonizome dataset RummaGEO Gene Perturbation Signatures
Set type: gene perturbation
Association: gene-gene perturbation associations by differential expression of genes across RNA-seq samples from NCBI GEO
Measurement: gene expression by RNA-seq

wt mice saline control strain balb/c treated intranasal 8 weeks lung whole homogenate vs has2+/ ko mice 24 chronic ova stimulation strain balb/c treated intranasal ovalbumin 8 weeks lung whole homogenate (RummaGEO, )

Increased expression (952):
NOC2L, ATRX, NCCRP1, C19orf38, PLCL2, FNIP2, C3AR1, KIAA0930, PKLR, MGAT4A, NUTF2, STK10, STAT5A, FCER2, GLMP, MYO1G, SND1, SLC14A1, MCOLN2, MYO1E, GPR137B, GNPDA1, LAT2, ARSG, SCIN,
RECQL5, S100A1, RASSF6, PIGO, ANO7, TRIM11, PIK3CG, GRK2, INAVA, POLM, MAP3K14, AGAP2, CD83, FUT1, STARD5, CELSR1, SHTN1, JAKMIP1, UBXN10, DEF6, ELF3, CYLD, SLC2A3, KMO, PIGR,
MUC5B, NEURL3, RRAGD, POU2F2, SHISA5, RFTN1, ZNRD2, LGALS3, BIN3, TNFAIP8, NPFFR2, NCF1, RUFY3, LPCAT1, NPY, SCPEP1, TMC5, ATP6V1B2, ITGA4, CERK, ERN2, ADAM19, IRAK1, TRPV2, SACK1F,
OTULIN, TES, MRPL43, CYRIB, JMJD1C, SLC16A6, PTGIR, PROZ, PNPLA7, MYO7A, ST8SIA6, MDC1, SH3BGRL3, WDR7, RALGPS2, SLC35H1, IL17RA, CD274, FGD3, GPR183, GSAP, MTSS1, TEC, STXBP2, C6,
HDC, PLPPR3, ATP10B, ANKRD55, SASH3, CAPG, CMIP, GRK6, SCLY, NSMAF, SLC2A6, B3GNT7, HVCN1, PPP3CC, RALGDS, LIPC, TNFSF8, NEUROD4, PHGDH, SGPL1, FAM20C, TUT4, CD300LF, RGS13, PYCR1,
MREG, MSRB1, ARL11, TYROBP, PSD4, PLD3, CLCA1, LPXN, RPLP0, IL7R, FCER1G, PSTPIP1, ERN1, GRB2, HMGB2, FLVCR1, HM13, DENND11, ATG7, VDR, CYBA, AMPD2, BTLA, MMP19, GRAMD4,
BMP2K, CTSD, SLPI, NRCAM, SLC49A3, SEPTIN1, ARHGEF1, AHSG, CACNA1E, LCP1, HPSE, MGLL, CDH23, MOB3B, ING4, SZT2, PI4K2A, MTHFD2, TMEM192, CXCL17, MAN1B1, PLCB2, SLC11A1, APOBEC1, IL21R,
ARHGAP4, MTHFS, PCK2, MRTFA, CLINT1, PYCR2, ARHGAP30, GGA2, TERT, PLA2G7, SART3, RGS5, SH3PXD2B, PRDM1, SFTPD, PTK2B, TXNDC5, CHAD, MAPKAPK3, RPL4, RINL, CD68, IL1RN, PLCG2, TRIM39,
SEC24A, MMP12, IL17A, TRIM59, PTPN6, PSCA, PLEKHO2, NWD1, TCF3, TATDN2, MLPH, ARID3A, SEL1L3, TLR1, MRGPRG, LRP11, MALT1, ATP6V0A1, EHBP1L1, MARCHF4, MATK, LY75, EVI2B, EEF2, TEX9,
ITLN1, BTG1, GMIP, SHC2, RGS10, CTSA, ZNF385A, ERO1B, CTSB, DAP, RGS14, MBD4, NPC1, SERP1, SLC34A2, ACAP1, PYM1, SLC27A1, CRMP1, MAST3, RCBTB2, HMCES, ITGB7, SIDT2, EDEM1,
BEX2, HPS1, PREX1, ARFGAP1, ELF4, TBC1D2, HLA-DMB, MTA2, GRIPAP1, FOXL2, SLC41A2, ANGPTL1, SNX8, SLC9A4, DDHD1, XBP1, FBXW7, BIRC2, TRMT9B, BHLHA15, SNX5, PIF1, ABCD2, MZB1, TACR1,
SLC37A2, DERL3, FZR1, FMNL1, PLIN2, SLC25A19, RELN, NCEH1, DENR, SH2B2, CBLC, ADRA2A, TSHZ2, VAV1, THEMIS2, ADAM8, COXFA4L3, ATOSA, LRRC8D, SLC9A7, ADAM28, PRR13, TRIM29, IKZF1, WDFY4,
SNX20, TRIM27, SLA, IFI30, TRAF3IP3, WAS, SETDB1, FSTL1, ARAP1, NAGLU, TMEM154, CDK5RAP3, PRDX4, SBF1, ZRANB3, SLC17A9, LSP1, IKBKE, TGFBR1, PCDHA6, TP53INP1, CYTH4, SHANK1, DRC5, SH3BP2,
SECISBP2, NRROS, AWAT1, NHLRC3, HAAO, IQCE, RRBP1, TBC1D9, PIK3C2B, SH3KBP1, RPL10A, SSR4, RNF128, INSYN2B, CARD11, PTPRCAP, AFMID, MAPK6, RNF180, CLDN2, PTGES, ELL2, MEF2B, MARCHF1, NHSL3,
BLACAT1, CSTB, PSAP, ATP6V0C, SLCO4C1, ALDH18A1, SERPINA10, MUC1, IFNGR2, IGSF6, TIFAB, APBB1IP, HPGDS, SLC4A7, LRP2, CH25H, HDAC9, HELQ, TRH, MFSD12, FUT9, CREG2, ZNF831, MRGPRE, PGLYRP1,
LAX1, NCF4, CEP250, CDHR1, MOXD1, APOBR, GMPPA, TMEM131L, ERP29, SLC29A3, SLC7A5, CNP, ARHGDIB, GRAMD1B, ZC3H12D, CHD4, ACP5, CCDC134, LRP12, TMEM26, GLIPR1, OGA, DPP3, MUC4, RASGRP4,
SEL1L, IGF1, RAC2, TEP1, DNMT3A, GCNT1, SLC7A2, RNF149, SLAMF6, RHOH, MS4A2, TBC1D10C, IL16, ZFC3H1, PTPRE, MPP1, SPSB4, ORAI2, KIF1A, MUC20, GPNMB, CD79A, PRR5, UNC93B1, METTL1,
CHL1, GPSM3, CSK, RASA3, GPR157, ME1, MMP14, DDX11, ARHGAP9, GNS, CD37, CACNA1A, TLR9, ITGAX, TJP3, KLHL6, RUNX2, TMEM86A, GPR35, CLSPN, IL33R, INCENP, COL6A5, SBNO2, ABR,
AIM2, HIP1R, MTDH, ARHGAP45, SEMA4B, BMF, AQP3, JHY, RUBCNL, VNN1, SLC39A11, PLGRKT, BPIFB1, GPR174, RAB15, SFXN1, BIN1, GOLM1, FNDC3A, CTSL, PLEKHM2, CD24, NEK6, FABP5, TXNDC11,
SLAMF7, TNFRSF1B, CD22, RPL36AL, CTSS, AIG1, DENND4B, DGKD, CPEB3, VASH2, COL15A1, CDK9, SUSD1, CD63, BHLHE41, CACNA1H, ST6GAL1, RNASE6, ENTPD6, RPS9, FUT4, P2RY2, CX3CR1, IRAG2, OS9,
SLTM, TSPAN10, BANK1, NAA40, CAMK1D, CREG1, ACOX3, ODAD4, TMEM106A, LRRC18, EVI2A, PTPN22, MNS1, TMC8, CR2, SYNGR1, HEXB, FOXA3, FGA, TSPAN1, MTF2, GCNT3, FCRLA, TTYH2, ATAT1,
LY6E, TMSB10, CD300A, GRN, PLEK, RPIA, PIANP, PRUNE2, FCAMR, SULF2, GALNT6, SYK, ABCG1, PLEKHM3, PARP1, NPC2, TM4SF19, B4GALNT1, NCKAP1L, NEURL1, IKZF3, DERA, GP2, DOCK11, TENM4,
SOAT1, PTPRN2, N4BP2, SEMA4D, TANK, DOCK8, CCDC88C, FAM3D, CNTRL, CRYBB1, STK11IP, HMOX1, BACH2, TGIF1, SIRPA, SEC22C, DTNBP1, EIF3A, CD180, MS4A7, PIK3AP1, ANP32B, DGKG, AK7, SRPK3,
STAP1, SLC1A2, PLEKHM1, CD44, SLC5A1, CD84, APOE, GYG1, FBXO32, CHI3L1, BAZ1A, RPS3A, LY9, FCHO1, PLA2G2C, ENTPD7, CD2BP2, KRI1, QTGAL, MAN1A1, AK2, ARRB2, KRT20, KCNAB2, NSMCE1,
PGD, GAS2L3, DAGLB, PKDCC, CLN8, S100G, FCGBP, BID, FES, GJB1, MAN2A2, AICDA, CLMN, GM2A, EEF1A1, LTB, LY6D, PARP8, EEF1B2, CRLF2, SGK1, EIF3F, MYO1F, LCN2, TASL,
PTPN7, PLK1, C4orf50, NEIL1, BIN2, SPIB, DENND1C, MUC5AC, EDEM2, KYNU, MKX, SKAP2, PLCH1, XK, IRF4, CTSZ, CORO7, CD52, CBX4, STAC2, INPP5D, EHF, CENPS, FTH1, COL5A3,
SNX29, HID1, ATP1A3, CYFIP2, SLC26A4, MAP3K1, TNFRSF13C, PIK3R5, MEF2C, HNF1B, ITGB2, ZEB2, TNFRSF13B, TNIP1, NXPH3, COL24A1, SRRT, BLTP3B, SLC7A11, DNAI3, ESD, PRMT8, ITIH4, FNDC7, RPL8,
MRPL54, GUSB, C5, BASP1, PTPN2, SLC7A8, POU2AF1, CCR6, RABGGTA, CMTM7, ZNF280B, SLC15A3, LYL1, CCDC69, NUDT16, SAMD8, RUNDC3A, SIGLEC15, HAL, WHRN, PSMD8, CD200, ARHGAP25, CXCR5, LTA4H,
TFF1, GNPTAB, PRKCD, SLC38A1, CREB3L1, MSH5, PARVG, MYBL1, HLA-DOA, KCNN4, TP53I11, LGMN, BLK, TPCN2, OFD1, CDC42SE2, TRIM7, CD53, PFAS, DOK3, DDX41, CHST13, ANPEP, FABP7, MYOF,
TGM1, EIF4B, CTSE, CDH15, GALNS, PRLR, HLA-DOB, CASP3, COTL1, ATP6V0D2, TRABD, RGS19, RPS3, XRCC1, GLB1, IL33, PSEN2, SPP1, CTSK, PTPRC, TYK2, JAK3, TK1, CHP2, CYP4V2,
IL9R, LHFPL2, HELB, RAB37, RPSA, CLEC5A, GNE, SEPTIN6, KIF19, CIB1, VARS1, FANCM, PCDH15, RNPEP, GPR55, LITAF, PTAFR, RASA4, LRG1, TMEM164, FNBP1, TBXAS1, SELPLG, FMN1, LSG1,
TLR7, DCLK1, FFAR1, CORO2A, BCAP29, CD55, TENT5C, KCNA3, RBM47, PAFAH1B3, NFKBIE, HMOX2, INHBA, BEND5, CORO1A, LIPA, ANKRD28, LRCH4, ST18, BTK, PPP1R14B, TSPAN32, CSF2RB, DPP7, ATP6V1C1,
TNFRSF17, SP5, TRAM2, MROH1, STAB2, MFGE8, MYO5A, SLC8B1, PITPNM1, CD79B, OLR1, BLNK, CCDC88A, N4BP2L1, PEDS1, PPP6R1, CLMP, FCHSD2, AP1B1, CD19, CACNA1D, ARNT2, CAPN9, PAX5, RILPL2,
FCMR, CCDC78, KIF21B, NEK2, XYLT1, CHD7, ABCC4, CCDC88B, APOA4, NRP2, NCF2, HAVCR2, MAP4K1, RPL23, SEC11C, CDCA5, RFC1, IRF5, ADAM17, FCRL5, TCEAL7, FUT8, MAN1C1, ZMYND15, LRRK2,
ACSS1, TM6SF1, DCAF15, VTCN1, TCIRG1, POLD4, TNC, CDHR4, DOCK10, SYVN1, CLU, ARHGAP15, NPAS2, HCLS1, KDM3B, AHNAK2, IGF2R, ITGAL, RFC2, JCHAIN, ZAP70, GAPT, ITGB8, FTL, NUGGC,
ITGA7, WDR91, LMTK3, ARHGAP11A, ADM2, DOCK2, FERMT3, DGKK, CLPTM1L, RPS8, PIM1, LACC1, CYBB, THOC6, F7, SLC9A8, HEXA, DTX4, P2RX4, TOGARAM2, ABHD12, DHRS9, RASAL3, TRIM26, TMEM268,
POLL, ENPP1, IRAK3, CARMIL2, CAPN15, EAF2, CD33, CD300LB, RPL27A, HS3ST2, INPP4B, SMAP2, RAD50, CKAP4, TREM2, DCST1, ZNF219, GALNT12, LTA, PROM1, FNDC9, LY86, MSR1, PRKCB, EBF1,
GALNT7, CLEC7A, CCR10, VAMP1, PKD2L2, PDE1B, DHCR7, EHMT2, CSMD1, CILP, CREB3L4, PRMT2IP, CD200R1, SLC8A1, MICAL1, SPI1, EPS8, SNX30, LAPTM5, BCL11A, AP1G2, MAN2B1, ANXA1, FER1L6, GLA,
PIK3CD, RSPH1

Decreased expression (1106):
AAK1, ABCA13, ABCA5, ABHD2, ABI2, ABI3BP, ABLIM3, ACADSB, ACE, ACER2, ACKR3, ACVR2A, ACVRL1, ADAM22, ADAMTS1, ADAMTS3, ADAMTS9, ADAMTSL1, ADARB1, ADCY2, ADCY4, ADCY5, ADGRA2, ADGRA3, ADGRF5,
ADGRG6, ADGRL1, ADGRL3, ADGRL4, ADH1C, ADK, ADRB1, ADRB2, ADRB3, AFAP1L1, AFF4, AGER, AGMO, AGO3, AGRN, AHCTF1, AHNAK, AJUBA, AK3, AKT3, AKTIP, ALAS1, ALAS2, ALDH2, ALDH6A1,
ALG14, AMIGO2, AMOTL2, ANGPT1, ANGPTL2, ANKRD1, ANKRD13A, ANTXR2, ANXA3, AOX1, APH1A, APLN, APLP2, AQP5, ARAP3, ARHGAP23, ARHGAP29, ARHGAP35, ARHGAP42, ARHGAP5, ARHGEF10, ARHGEF17, ARHGEF26, ARHGEF5, ARID5B,
ARL15, ARL4A, ARL5B, ARRDC3, ART3, ART4, ASAP2, ASB1, ASPN, ATG12, ATP11C, ATP2A3, ATP2B1, ATP2B4, ATP7B, ATRN, ATXN1, ATXN7, ATXN7L3B, B4GALT4, BACE1, BAIAP2L1, BAMBI, BCAM, BCAN,
BCHE, BCL2L1, BCL2L2, BCORL1, BICC1, BMP2, BMP3, BMP6, BMPR1A, BMPR1B, BMPR2, BNIP3, BNIP3L, BOC, BPGM, BRAF, BRD1, BSDC1, BTBD3, BTBD7, C1orf116, C1orf21, C1orf50, C1orf54, CA4,
CACNA2D1, CADM1, CADPS2, CALCRL, CAMK2N1, CAMTA1, CAPN2, CARMIL1, CASKIN2, CAV1, CAV2, CAVIN1, CAVIN2, CAVIN3, CCDC141, CCDC47, CCDC8, CCDC85A, CCDC85C, CCDC9B, CCN1, CCN2, CCN4, CCND1, CCND3,
CCNT1, CCNY, CCNYL1, CCRL2, CCSER2, CD151, CD248, CD47, CD93, CD99L2, CDC42BPA, CDC42BPG, CDC42EP4, CDH13, CDH16, CDK14, CDK16, CDK6, CDKL5, CDKN1C, CDO1, CDS2, CEBPD, CELSR2, CEMIP2,
CEP85L, CERS4, CFL2, CFLAR, CHN1, CHPT1, CHRDL1, CHRM2, CHST2, CIART, CLDN12, CLDN18, CLEC14A, CLEC1A, CLEC3B, CLEC9A, CLIC3, CLIC4, CLIC5, CLIP2, CLSTN1, CLSTN2, CLTB, CMTM4, CNEP1R1,
CNKSR3, CNN3, CNOT12, CNTFR, COBLL1, COL12A1, COL23A1, COL4A3, COQ10B, CORO6, COX4I2, COXFA4L2, CPD, CPED1, CREBRF, CRIM1, CRIP2, CRISPLD2, CRK, CRY1, CRY2, CRYAB, CRYM, CSGALNACT1, CSGALNACT2,
CSNK1E, CSPG4, CSRNP1, CSRNP2, CTDSP2, CTDSPL, CTNNA1, CTNND1, CTNND2, CTTNBP2NL, CUX1, CX3CL1, CYB561, CYB5A, CYB5R3, CYP2F1, CYP4B1, CYRIA, CYS1, CYTH3, CYTL1, DAB2IP, DAG1, DBT, DCAF6,
DCP2, DCTN4, DDR2, DDX6, DENND5A, DES, DGKH, DHCR24, DIP2C, DIPK2A, DISP2, DLC1, DLL1, DMD, DNAAF9, DNAJB4, DNAJB5, DNAJC10, DOCK4, DOCK5, DOCK6, DOCK9, DPYD, DPYSL2, DPYSL5,
DSPP, DST, DSTN, DTNA, DUSP1, DUSP16, DUSP3, DUSP6, DUSP7, DYNC2H1, ECE1, ECM2, ECSCR, EDC3, EDN1, EDN3, EDNRB, EFEMP1, EFNB2, EFR3A, EGFL7, EGFLAM, EHBP1, EHD2, EHD4,
EIF1B, EIF5A2, ELOVL5, EML1, EMP1, EMP2, ENG, ENPP4, ENPP5, EOGT, EP300, EPAS1, EPB41, EPB41L2, EPB41L3, EPB41L4B, EPHA1, EPHA2, EPHX1, EPN2, ERC1, ERCC5, ERRFI1, ESAM, ESYT2,
ETS2, EVI5, EXOC6B, EXPH5, F11R, F2R, FABP1, FADS1, FADS3, FAIM2, FAM107A, FAM13A, FAM13C, FAM162B, FAM220A, FAM76A, FARP1, FAS, FBLN5, FBXO30, FBXO31, FBXW2, FCHO2, FDX1, FECH,
FEZ2, FGF1, FGF2, FGF7, FGFBP1, FHL1, FIBIN, FKBP10, FKBP14, FKBP9, FKTN, FLT1, FLT4, FMO1, FMO2, FMO3, FMO4, FMO5, FNBP1L, FNDC1, FOXF1, FREM2, FRMD4B, FRMD6, FSTL3,
FZD4, FZD5, FZD8, G0S2, GAB1, GABRQ, GARRE1, GATA5, GBE1, GFOD1, GFRA1, GHRL, GJD3, GLI3, GLIS2, GLP1R, GLUL, GNAO1, GNG11, GPC3, GPC4, GPIHBP1, GPM6A, GPR146, GPR153,
GPR155, GPR17, GPR4, GPRC5A, GPRC5B, GPRC6A, GPX3, GRAMD2A, GREM2, GRIA1, GRIA3, GRP, GRTP1, GSK3B, GSN, GSTK1, GSTT1, GUK1, GXYLT1, HECW2, HEG1, HEY1, HGF, HGSNAT, HIF3A,
HIVEP2, HLF, HMCN1, HOOK3, HOPX, HOXA5, HPCAL4, HPGD, HS2ST1, HSD11B1, HSPA12A, HSPB2, HTR2C, HYAL1, HYCC2, ID1, ID3, IDS, IFI27L2, IFIT2, IFRD1, IGF1R, IGF2, IGFBP6, IKBIP,
IL17RD, ILK, INAFM2, INMT, INPP5A, IRF2BPL, ISM1, IST1, ITGA1, ITGA2, ITGA3, ITGA8, ITPKB, ITPRIPL2, IVD, JAM2, JCAD, JDP2, JMJD6, JUN, JUP, KANK2, KANK3, KANK4, KANSL3,
KCNA2, KCNH1, KCNK3, KCTD10, KDR, KIAA1191, KIF13A, KIF1B, KIF5B, KIFBP, KIRREL1, KITLG, KLF13, KLF15, KLF2, KLF3, KLF6, KLF7, KLF9, KLHL2, KLHL21, KLHL5, KLHL7, KRAS, KRT19,
KRT7, KRT80, LAMB3, LAMC1, LAMC2, LAPTM4A, LAPTM4B, LATS2, LEPR, LGALSL, LHFPL1, LIFR, LIMA1, LIMS2, LIN52, LIN7C, LMO7, LPIN1, LPIN2, LRAT, LRCH3, LRP3, LRP4, LRP5, LRP6,
LRRC32, LRRC58, LRRC75A, LRRN2, LRTM2, LSM14A, LTBP4, LUM, LYSMD2, LZTS1, MACO1, MAGI3, MAL2, MAOB, MAP3K20, MAP3K6, MAP4, MAP4K3, MAP6, MAPRE2, MARCHF2, MARCHF6, MARCHF8, MARK4, MARVELD1,
MAT2A, MBD1, MBNL2, MBOAT2, MCAM, MCF2L, MEDAG, MEF2A, MEGF9, METTL24, MFAP2, MFHAS1, MFN2, MFNG, MGP, MGST3, MICAL2, MID2, MINDY2, MKNK2, MME, MNMIP1, MOB4, MOSMO, MPDZ,
MPP2, MPP3, MPRIP, MSLN, MSN, MSRB3, MTMR10, MTMR2, MTMR6, MUC16, MXD1, MXD4, MXRA8, MYADM, MYH10, MYL12B, MYL6, MYO10, MYO1B, MYO1C, MYO1D, MYO5B, MYO9A, MYRF, MYRIP,
NAA16, NAALAD2, NBEAL1, NBL1, NCKAP1, NDEL1, NDFIP2, NDN, NDNF, NDRG2, NEBL, NECTIN3, NEDD4, NEDD4L, NEK9, NELL1, NEO1, NES, NF1, NFE2L2, NFIA, NFIB, NFIC, NHERF2, NHLRC2,
NHSL2, NID1, NID2, NIPA1, NKAIN2, NKAIN4, NKD2, NOSTRIN, NOTCH1, NOTCH3, NOTCH4, NOVA1, NOVA2, NOX4, NPR2, NPTN, NR3C1, NRGN, NRP1, NT5DC2, NTN4, NUDT21, NUFIP2, NUMB, OAZ2,
OGDH, OGN, OLFML1, OLFML2A, OSBPL5, OSBPL6, OSGIN1, OTUD1, OTUD7B, OXR1, PAIP2, PALD1, PALM2AKAP2, PALMD, PALS1, PAPSS2, PAQR4, PAQR7, PARD3B, PARD6B, PARD6G, PARVA, PATJ, PATZ1, PBX1,
PCBP3, PCDH18, PCDHAC2, PCGF3, PCGF5, PCNX1, PCOLCE, PCOLCE2, PDE3A, PDE5A, PDE9A, PDGFA, PDGFB, PDGFD, PDK3, PDLIM2, PDLIM5, PDPN, PDXK, PEAK1, PELI1, PER1, PER2, PFKFB3, PGRMC1,
PHACTR1, PHACTR2, PHACTR4, PHC3, PHF24, PHLDB1, PIGG, PIK3R1, PIM3, PITPNC1, PITPNM2, PJA2, PKD1, PKHD1L1, PKN2, PKNOX2, PLA2R1, PLAC9, PLB1, PLCB4, PLCE1, PLCL1, PLEKHA8, PLEKHD1, PLEKHH1,
PLOD2, PLS3, PLSCR2, PLSCR4, PLXDC2, PLXNA2, PLXNA4, PMP22, PMVK, PNMT, POC1A, PODXL, POGLUT3, POMGNT2, PON1, POPDC2, POSTN, PPL, PPM1A, PPM1F, PPM1L, PPP1R13B, PPP1R14A, PPP1R2, PPP1R3A,
PPP2CB, PPP2R3A, PPP3CA, PPP3R1, PRDX5, PREX2, PRICKLE2, PRKAA2, PRKCA, PRKCE, PRKCH, PRKCI, PRKCZ, PRKD1, PRKG1, PROX2, PRR15L, PRR18, PRSS12, PTDSS1, PTGFR, PTGFRN, PTGIS, PTK2, PTK7,
PTOV1, PTP4A1, PTPN11, PTPN13, PTPN14, PTPN21, PTPRB, PTPRD, PTPRM, PTPRU, PTTG1IP, PXDC1, PXDN, QKI, QSOX2, RAB11A, RAB12, RAB18, RAB6A, RAB6B, RAMP2, RAPGEF2, RAPGEF3, RAPGEF4, RAPGEF5,
RAPH1, RARRES2, RASAL2, RASGEF1B, RASGRF2, RASIP1, RASSF8, RAVER2, RBFOX2, RBMS1, RBMS2, RBMS3, RBPMS, RCAN2, RCN2, RDX, RECK, REEP1, REPS2, RESF1, REV1, REV3L, RGCC, RGMB, RGS12,
RGS9, RHOB, RHPN2, RILP, RILPL1, RIPOR1, RNF121, RNF141, RNF228, ROBO4, ROCK2, RORA, RORC, RRAS, RSAD2, RSU1, RTKN2, RUSC2, RYK, S100A16, S1PR1, SAMD12, SAMD4A, SAMD5, SBF2,
SCARB1, SCARB2, SCARF1, SCN7A, SCNN1A, SCNN1B, SCNN1G, SCOC, SCRN1, SCUBE2, SDC2, SDC3, SEC14L1, SEC14L3, SEC62, SELENOF, SELENON, SELENOW, SEMA3A, SEMA3B, SEMA3C, SEMA3E, SEMA3G, SEMA5A, SEMA6A,
SEMA6D, SEPTIN2, SEPTIN4, SEPTIN8, SERINC3, SERTAD1, SERTAD2, SGCE, SGMS1, SH2B3, SH2D3C, SH3BP4, SH3TC2, SHANK3, SHE, SHROOM2, SHROOM3, SHROOM4, SIK1, SIPA1L1, SIPA1L2, SIRT1, SLAIN2, SLC10A6, SLC12A4,
SLC16A9, SLC22A23, SLC22A5, SLC23A2, SLC25A29, SLC30A1, SLC30A9, SLC35E2B, SLC38A4, SLC43A3, SLC6A14, SLCO2A1, SLCO3A1, SMAD6, SMAD7, SMAD9, SMIM10L1, SMIM41, SMURF2, SNAI2, SNRK, SNTB2, SNX13, SOD1, SOD2,
SORBS1, SORBS3, SOS2, SOX17, SOX6, SPAG1, SPARC, SPATA31F3, SPECC1L, SPNS1, SPOCK2, SPON1, SPRED1, SPRED2, SPRY2, SPRY4, SPTA1, SPTAN1, SPTB, SPTBN1, SSBP2, SSX2IP, STARD13, STARD8, STBD1,
STC1, STK35, STON1, STON2, STRN3, STXBP1, STXBP4, SULT1A1, SUN1, SVEP1, SWT1, SYDE1, SYDE2, SYNE2, SYNM, TACC1, TACC2, TAGLN2, TAL1, TAMALIN, TAOK1, TARBP1, TBC1D12, TBC1D2B, TBKBP1,
TBX5, TCAF1, TCIM, TCN2, TEAD1, TEAD4, TEF, TEK, TENT5B, TFDP2, TGFA, TGFB1I1, TGFBR3, TGFBRAP1, THBD, TIE1, TIMP2, TIMP3, TINAGL1, TJP1, TLCD3B, TLN2, TM4SF1, TMC7, TMCC2,
TMEM100, TMEM119, TMEM167B, TMEM200B, TMEM204, TMEM215, TMEM252, TMEM35A, TMEM38A, TMEM47, TMEM59, TMEM63B, TMEM65, TMOD1, TMOD2, TMOD3, TMTC1, TMTC3, TNN, TNS1, TNS2, TNS3, TNXB, TOB1, TOB2,
TOM1L1, TP53INP2, TPD52L2, TPPP, TRARG1, TRIL, TRIM16, TRIM2, TRIM44, TRPC6, TSC22D1, TSC22D3, TSPAN12, TSPAN13, TSPAN15, TSPAN2, TSPAN4, TSPAN7, TSPAN8, TTL, TTLL7, TULP3, TWSG1, UBE2L6, UBL3,
UBL4A, UBR2, ULK2, UNC45B, UPK3B, USP13, USP2, USP39, USP43, USP46, USP48, USP54, UTRN, VAPA, VAV3, VCL, VEGFA, VEGFD, VLDLR, VPS13A, VSNL1, VSX1, WASF2, WASL, WDFY3,
WDR47, WEE1, WFDC12, WIPF3, WLS, WWC2, WWP1, WWTR1, XDH, XIAP, YAP1, YES1, YWHAB, ZBTB14, ZBTB16, ZBTB46, ZC3H12C, ZC3H7B, ZC4H2, ZCCHC24, ZFPM1, ZFYVE21, ZFYVE9, ZHX3, ZNF354A,
ZNF366, ZNF641, ZNF644, ZNF697, ZNF791, ZRANB1

Study: GSE181966
Link: https://rummageo.com/term-search?q=GSE181966
